Organism: Homo sapiens
Source: Harmonizome dataset LINCS L1000 CMAP Signatures of Differentially Expressed Genes for Small Molecules
Set type: small molecule perturbation
Association: gene-small molecule associations by differential expression of gene following small molecule perturbation
Measurement: gene expression by L1000 assay

Increased expression (145):
1060P11.3, ABHD4, ACKR3, ACTG2, ADIRF, AKR1C1, ALDH1A1, ALDH3A1, ARHGEF3, ATF3, ATP2B4, BBS1, BCL6, BST2, BTG1, BTG2, C1S, C3, CA12, CAPN1, CD14, CD24, CDKN1C, CFB, CFD,
CLDN7, CLU, COBL, COL1A1, COL1A2, COL3A1, COL4A5, COXFA4L2, CP, CRIP1, CRYAB, CSTA, CTSD, CYP4B1, DCN, DDR1, DNAJB2, DNAJC15, DSP, EFNA1, EGFL6, EGLN3, ESR1, F13A1, FBLN1,
FGB, FGF9, FGG, FILIP1L, GAA, GATA3, GLUL, GPNMB, GSN, H1-2, H2AC6, H2BC5, H4C8, HERC6, HILPDA, HSPB8, IDS, IFI27, IFI6, IFIT1, IFITM1, IGFBP3, IRF9, ISG15, JUND,
KLHL24, KRT13, KRT15, KRT19, KRT4, KRT8, LCN2, LGALS3BP, LMOD1, MATN2, MEIS1, MFAP5, MINDY1, MUC1, MXRA5, MYL9, NEBL, NHERF1, NUPR1, OLFML2A, ORAI3, P4HTM, PAK6, PDCD4, PDLIM1,
PERP, PEX11A, PIK3C2B, PIK3R1, PLAAT4, PLCB1, PNRC1, PPL, PRSS8, RAB9A, RARRES1, RASSF2, RETREG1, RGS1, RPL31, RPL39L, SAT1, SCPEP1, SELENBP1, SERPINA1, SERPINF1, SH3YL1, SLC1A1, SPINT1, STC1,
STK38L, SULT1A1, SYBU, SYNE2, TCEAL4, TMT1A, TNFSF10, TP53TG1, TRIM16, TRIM22, TRIM29, TSC22D3, VAV3, VTCN1, WASHC3, WFDC2, XIST, YPEL5, ZBTB16, ZNF652

Decreased expression (157):
TUBG1, RRM2, MYBPC1, ASF1B, SLBP, H2AZ1, PHLDA1, MYBL2, TNC, TMEM97, MCM2, ATAD2, PDE4B, BRCA1, TMPO, ABCE1, IL13RA2, MCM3, GINS2, NEIL3, KIF18B, SNRPB, NAV3, SPC25, PBK,
PCSK1, CEP55, MKI67, PRSS3, KIF14, PHLDA2, NCAPG, MCM5, CDC6, ZWINT, BIRC5, MCM7, SRM, PSAT1, PLK1, YKT6, SEPTIN11, NCAPG2, NEK2, CENPU, HSPA8, IER3, FSCN1, RRM1, HMMR,
EXO1, RACGAP1, FEN1, TUBB, LMNB1, CSE1L, NETO2, DTL, NDC80, RFC2, IFRD2, UBE2C, RFC3, KDM5D, GTSE1, PAICS, SPDL1, EREG, DNAJC9, CCNB2, USP1, CCNA2, CDCA3, SPHK1, NUSAP1,
HMGA2, KIF11, MCM6, DUSP4, CENPN, HBEGF, UPP1, MCM4, RAD51, TSPAN8, LIG1, TUBB4B, COTL1, PRC1, GINS1, TACC3, CDC25A, HMGB2, ALDH1A3, LBR, TOP2A, UBE2S, ENC1, MAP4K4, SMC4,
TUBB6, DONSON, CCT2, CDC20, STMN1, DDX3Y, EZH2, H2AX, MELK, AURKA, ANP32E, TPX2, ETV5, PCNA, PCLAF, SHCBP1, EIF1AY, H4C3, FOSL1, EGR2, BUB1, CENPA, CDK1, ASPM, PHGDH,
GABBR2, RPS4Y1, HMGB1, CCNF, MAD2L1, ITGB5, DLGAP5, FOXM1, RFC5, HJURP, RAD51AP1, SERPINE2, SLC20A1, VRK1, ESPL1, KIF20A, CXCL1, EXOSC9, DUSP6, CCND1, CKS1B, SPRY2, PSPH, MCM10, UAP1,
FANCG, AURKB, TRIP13, CDKN3, DBF4, MALL, TYMS

Set: BRD-K37687095_AZD-8330_MCF10A_24_h_3.33_um
